Organism: Homo sapiens
Source: Enrichr library LINCS L1000 Chem Pert
Set type: genes differentially expressed after treatment with a drug or compound
Resource: https://clue.io/

Up-regulated or higher (101):
ASGR2, BMAL1, KCNK7, CCDC144A, IFRD2, ESR1, CYP1A2, CRY2, CCL18, AP3S2, ITGA8, GNL3L, ELAVL4, ACO2, IL16, ADH5, PHKB, DNAJA2, PKP3, BTF3P11, PPP2R5D, C11orf71, CRBN, TRIM13, APOBEC3B,
DYNC1LI2, GHRHR, EPS15, NR0B2, H4C4, COQ8A, ARFIP1, IFNA2, LHFPL6, PLS1, BTBD2, HESX1, ARID5B, BUB1, BAIAP3, ALDH6A1, ASMT, TIPARP, SMNDC1, EPS8L1, CERS4, MAPKBP1, COPZ2, TNK2, RAP1GAP,
NTRK2, ADCY9, ABI2, FHL1, C1QA, GNAT1, BCL6, CACNG5, BCAP29, SCCPDH, ATP6V0E1, ITGA5, EHD2, APOC4, ADRA1A, HSPA13, EHD1, AGO2, ITGA6, APEH, ATXN10, FBXL12, GABRB3, TCP10L3, GTF2H2B,
WIPF2, PCK2, ING1, TMEM231, GPR135, GIT2, EPB41L3, INF2, LGI1, ASB4, C14orf93, CYTH1, BFSP1, APOBEC3A, GAPDH, AOX1, ALMS1, KRT4, TRPM3, HS2ST1, ASCL3, KIF1B, APBA1, RASGRF1, CLSTN3,
CNTN2

Down-regulated or lower (104):
DRAM1, CHD8, ANK2, CRNN, CALU, PIGB, SNHG20, INHBE, FBXO38, SLC37A4, AMD1, CARMIL1, CORO1A, EHD3, NTRK2, ATP2C1, APAF1, TRAPPC6A, H2AC8, ABCA6, BCLAF1, ASAP2, CTDP1, NOSIP, AKR1A1,
PRR5, CFLAR, FUBP1, KCNS3, CALY, PRPF18, HBB, BRD3OS, GYG2, DAXX, MPP3, PXN, INAVA, CA14, DYNLT3, BHLHE40, SERPINA6, ACYP2, BTBD7, CTDSP1, ZNF79, EGFR, AMACR, CACYBP, NRIP3,
ZNF783, MARS1, CPNE6, ADCK2, KNG1, CLINT1, FOLH1, TCERG1, DOP1A, ARHGAP35, DIRAS3, HEXA, API5, COMT, GPR65, AQP1, SACK1E, CYP3A43, HAMP, ATAD2, CTBP2, HAX1, XBP1, MOCS2, ABCA5,
STAU1, COL10A1, IGLV6-57, ALDH7A1, DTX2, PUF60, PROS1, MELK, ARHGAP25, ITGB5, CHRNA4, AKIRIN2-AS1, BOP1, IFNW1, NOX4, PPWD1, ADAM23, CDV3, GPATCH3, TRAM2, ZNHIT2, SH3BP5, ZNHIT6, AHSA1, TFAP2A,
MVB12B, ALDH3A2, ATG12, EEIG1

Gene set: CPC004 HCC515 24H-budesonide-10.0
